Gene set: MGS739 Murine age12wk heart 129 S2 v C57BL6J GSE10744
Species: Mus musculus
Database: Enrichr library SysMyo Muscle Gene Sets
Study: GSE10744
Set type: genes differentially expressed in disease samples or models against controls
Resource: http://sys-myo.rhcloud.com/

Up-regulated or higher (90):
A930005H10Rik, Abhd1, Acbd4, Adat2, Alad, Ap4m1, Asns, Atp10d, Bche, Blvrb, Calr3, Cd209g, Cdc14b, Cdc27, Cdk5rap1, Cnmd, Comt, Cryba4, Cxcl14, Dcps, Dhrs7c, Ephb1, Etfrf1, Fbxl12, Fn3krp,
Frg1, Gbp2b, Gcnt1, Gdpd3, Glo1, Glrx, Gnb1, Gpatch11, Grk3, Gstt2, H2bc18, H4c9, Hal, Hddc3, Hemk1, Ift81, Itga9, Kcne1, Kif5c, Klf10, Klhl7, Lsm12, Lyplal1, Mboat2, Ngrn,
Arc, Ociad2, Paip1, Pam, Pisd-ps1, Ppil1, Ppm1e, Cap1, Psma8, Psph, Pyroxd2, Rarb, Rasl11b, Rhobtb3, Rnls, Rpl15, Sap30, Sccpdh, Serpina3n, Sfi1, Snhg26, Snrpa1, Supt16, Syde2, Tbc1d23,
Tg, Timmdc1, Tmem37, Tmem51, Tmem87a, Tmprss13, Tmtc4, Tomm20l, Trappc6a, Trnp1, Ttc5, Txnip, Utp18, Wdfy1, Zfp868
